Organism: Homo sapiens
Source: Enrichr library L1000 Kinase and GPCR Perturbations
Set type: genes differentially expressed after knockdown, knockout, mutation or overexpression of the named gene
Resource: https://clue.io/

Up-regulated or higher (300):
KMT5B, IL1RAP, TLK2, PDE1C, PFKFB2, MAU2, MTMR10, CSGALNACT2, BCKDK, GRK1, MC2R, EPS8L2, HDAC11, HAUS5, TXNIP, TOP6BL, ULK2, RNF126P1, CAMK1G, MGA, BTBD8, ATXN7, GRM2, KCND1, TRAPPC6A,
TNXB, PKD1, SCIN, EPPIN, PRAMEF10, HLCS, MGAT1, TARS1, NEK11, LAMTOR5, DNAJC1, SLC4A5, KDM8, MKRN3, NAV3, MAD1L1, TRPV5, EDIL3, ALX3, PHLDA3, OSBPL1A, PSG2, FAM204A, CBX8, MID2,
DOP1B, GABRA6, CACNA1G, TRPC1, ZNF493, DMTN, HOXA4, CTAGE11P, ARHGEF12, P2RY4, URGCP, HDLBP, CRYGC, TUBG2, TET3, AVIL, NCOR1, TBC1D31, FRAT2, MYL11, TRIP10, CCDC28B, ODR4, RAPGEF4, NIPBL,
SOX4, PIKFYVE, SLC1A7, SLC8B1, PSMD12, SCN8A, GAGE1, USP32, ERGIC3, TRADD, NUBP2, PROC, SPAG7, KRT24, GBX1, PLAAT4, PYGM, PAFAH1B2, ZBTB7A, CTNNA1, CUEDC2, NUDT7, SOCS3, CXCL2, ANKS1B,
H3C8, ADAM22, AFF1, CELF3, DOCK5, RACK1, ABL1, DIAPH2-AS1, TRABD, ZMAT5, CDIP1, HOXC13, RABEP2, HEXA, ALDOC, TMBIM1, GDAP2, CDR1, NEUROD2, MCF2, TRPC3, CACNG1, ARHGEF15, HDAC7, MYBPC2,
BET1, CANT1, CLEC2B, HTR4, ZNF613, KLK13, LILRA5, GOLGA8H, MIER2, LAMTOR2, ADRA1D, SLC2A4, MYH1, LOC100128640, MUC2, NFE2, KDM4C, BBX, LOC100130331, MPHOSPH8, KCNMB3, GOLPH3L, MLH3, NIPAL3, HOXB13,
B3GALT5, CHAD, THOC1, PKD2L1, DYRK3, KBTBD4, FXN, LONP1, NOL3, DDX27, CTC1, MAGEB4, CAMK2G, ZNF155, HOXA5, TAF6, NDUFA2, ESRRB, TNNT3, FAS, TCAF1, TM4SF5, MYO19, SLC30A4, PNP,
STAM2, ALPK1, NCF4, SLC27A3, SAMD4B, GRM3, PPIP5K1, VPS13B, CD33, NMRK2, PPY2P, ANGPTL7, TP53I11, CTDSP2, LGI1, S100PBP, LRP2, HOXA2, SMIM2, MYOT, SLC12A5, CEACAM3, MAPK7, HRH4, AICDA,
LHPP, APBB1, UCN, EPHA5, SHFL, ATG14, TESPA1, YBX3, MYO1F, BFSP2, OMG, GARNL3, MASP1, INSIG1, LDB3, RBKS, TTC38, CEP41, GAST, APOL3, GLCE, CHTOP, OR2F2, FBP2, DDO,
SMARCA1, GSDMB, CYRIB, C1QL1, TULP3, ZNF292, PEX16, BTNL2, MYOZ1, ZNF816, OBSCN, KBTBD2, NAGK, DCHS2, PPIL6, CLDN9, ENPP1, TAFAZZIN, CCL2, STK38, HOXD11, ROBO4, CYP2C9, SDF2, ATXN3,
H2BC7, CUL9, EPHA7, CEACAM4, CEACAM6, MYOZ3, SAMD14, VIL1, DECR2, EDA, EIF3A, ABHD6, HS1BP3, NDRG1, TRAPPC9, DLGAP1, CRYGB, ADGRG3, TIMP2, BLCAP, MEOX2, NECTIN2, GLRX3, KDSR, WSCD2,
PLAC4, OTOF, DDX23, PAX4, ARMH3, SYDE1, CD93, BAK1, XCR1, CDHR5, ZFP36, SERPINE1, TMEM187, TOX4, IST1, RNLS, ACVR2A, WLS, KDM5A, ELSPBP1, TBX4, LYRM1, TMEM212, ANXA2P3, LAMA1

Down-regulated or lower (300):
GTSE1, PLEKHA8P1, CNTLN, SLC25A31, SNTG2, PRMT2, CCDC82, P2RY1, FBXO41, TNFSF8, TSC1, CLTB, DENND4B, ASTN1, DHX29, DICER1, MED27, MYLK, JAK3, PISD, MOSPD3, CRCP, PARP6, PIP5K1A, SOSTDC1,
RBMXL2, CA5BP1, GGA1, MRPL3, MAP3K6, LRRC14, CSN2, IAPP, GNPDA1, PPM1G, KRT36, PPP2R5D, SRRT, ILK, PNLIP, KCNJ14, NUP88, GPR75, RAB28, ATP6V0C, MYOD1, LINC00837, CDC123, KRT19P2, NHERF4,
GPR107, RABL3, FAM224A, SIX2, NUDT15, PCSK2, HCG9, PARD6B, GOLGA2P5, LBX1, AFDN, COL8A1, STAP2, XYLB, IZUMO4, STAT2, POU3F3, FAM76A, LSG1, NDC80, ZNF280B, EIF2B1, TRPM1, RNF7, ROPN1B,
CDK4, REEP2, CTDSPL, AKIRIN1, AKAP6, UNC5B, PAK1, CCDC9, LPCAT3, SDHB, URB2, TCP1, RPS20, GP6, HYAL3, ITSN2, HNRNPA0, HIP1R, BAIAP3, MMS19, MUS81, EIF4A1, TMPRSS6, PPY, MYH13,
CAPN11, HRK, HADH, ADD1, ACSBG1, IL4, LTC4S, CFAP46, CDT1, SERINC3, SNRNP27, GSTT2, RPS24, MTDH, FOXRED2, WNT4, PARP1, EIF3J, PPP2R3A, ANO1, H4C6, GRK4, CADPS, TCP11, COL18A1,
MYO10, CDK5R2, HMGXB3, ZNF157, ZFR2, ENOPH1, DMAC2L, ASCL1, NCS1, SYT2, NUMA1, MEN1, ELOA2, UBXN4, A1CF, BOK, CCDC86, ZNF8, MCTP2, RRP1B, CD6, TGIF2, GP9, H2AZ1, RHBDD3,
FASTK, SMARCA2, C16orf95, IFNA17, TSC22D2, KIF5A, LIAS, STUB1, AANAT, EXOSC2, PPIG, BECN1, EMC1, DCAF1, MAPKAPK5, MATR3, THRA, KCNH6, TRMT112, PAK4, RAD17, LOC157562, MCOLN3, MAGEC3, REV1,
SLC12A1, SLC17A2, PTPRA, PTPRN, SNHG20, LDB2, CABP1, ERLIN2, NPDC1, THAP10, TDRKH, SMAD6, HTR2A, TM9SF1, CDH20, GART, GLG1, MAZ, MORC3, APPL1, GABRA3, TRAPPC8, NEUROD6, KLHL28, CBL,
CACNA1D, SLC13A2, ZBTB48, SERP1, IGKV1D-8, ARSB, TRAPPC14, SS18L1, SLC18A1, MIEF1, PRRG2, USP49, NSUN7, LOC220077, TGFBRAP1, NFATC1, CHAC1, ATF7IP, BAD, PGBD5, H2AC4, PVR, MCM2, IGHG1, CHRNB3,
TOPBP1, NCSTN, GMCL1, ODAM, CTNNA2, CLPTM1, NCKAP1, RFC5, SOS2, PRC1, KCNV1, SRSF2, DGKQ, CTNS, KCNC4, IFT122, RGS9, LPAL2, SPR, ADGRB3, APIP, OLAH, CUZD1, PMS2P3, SCAND2P,
UBQLN3, ADAMTS20, NUP93, LRP2BP, DZIP3, NPY2R, BAG5, TRAF2, TEX12, TEDC2, PCDHB17P, APBA2, PRKAG2, TAF6L, SUPT7L, KIF15, ZKSCAN1, DCAKD, BRCA1, ACRV1, KCNQ3, PTPRJ, NCOA4, JPT2, HSP90AA1,
GIT1, SLIT1, COPS7B, TIMELESS, CD8B, MTUS2, TCEAL1, TMEM242, MS4A3, ATG3, ARL2BP, CSN3, GSG1, CDH18, NOTCH1, CIZ1, ALDH1B1, ADAM29, ZNF510, RPP30, WDR77, KRT37, KRT84, OMP, MEGF9

Gene set: ADRA2A knockdown 96h PC3
